Aurka druginhibition mouse GSE57810 sample 1964
Mus musculus, Enrichr library Gene Perturbations from GEO

Study: GSE57810
Set type: genes differentially expressed after knockdown, knockout, mutation or overexpression of the named gene
Resource: http://www.ncbi.nlm.nih.gov/geo/

Up-regulated or higher (353):
Myom1, Col6a3, Morrbid, C030034E14Rik, Hspb7, Crim1, Gadd45g, Hoatz, Ccn3, Hspa1b, Dusp4, Ttc39b, Hbegf, Btbd19, Trp53inp1, 1200015M12Rik, Cavin2, Cela1, Ppp1r14a, Ly6f, Nlrc5, Fxyd5, Adm, Pold4, Fgf7,
Ccbe1, 3930401B19Rik, Flnc, F630007L15Rik, Lurap1l, Mndal, Mdm2, Ass1, Gpr176, Plcxd2, Ifitm3, Irgm1, Ifi211, H3c15, 1700009N14Rik, Inhbb, Slc22a23, 9230114K14Rik, Anxa3, Gbp3, H2ac19, Ifi205, Pmaip1, Slc41a2, Ttc9,
Tmem150a, Arap2, Pilra, Itpripl2, Trim7, Trim16, Xaf1, Serpine2, Myl9, Ecm1, Gria3, Nuak2, Csrp1, Rras, Noct, Anxa1, Dglucy, Slc1a6, Lratd2, Emp3, Flnb, Mcam, Shc4, Gdf15, Oasl2,
Mir22hg, Kctd11, Ank, Cpeb1, Fn1, Eps8, Trim30d, Zfp365, 2010300F17Rik, Ifi27, Ccl7, Coq10b, Pdlim2, Bst2, Arsj, H2bc13, Klf2, Dach2, Ptpn14, Fbxo25, Anxa8, Fam124a, Ifit3, Zmat3, Fst,
Pappa, Ret, Cd80, Mybl1, Usp18, Gsto2, Pgam2, Megf10, Macc1, Irgm2, LOC100041885, Dusp3, Btg2, H2ac18, Ly6c1, Rasgrp3, Tsku, Siglecg, Dusp6, A130040M12Rik, H4c2, Msn, Iffo2, Mmp2, Gvin1,
Ifi44, Phlda3, Enc1, Etv5, H2bc23, F3, Adam12, Atosb, Igtp, Calhm5, Steap1, Map3k7cl, Anxa5, Zfp36, Inka2, Sgk1, Pla1a, Ier2, Ano3, Col10a1, Timp1, Cav1, Cd68, Isg20, Phldb2,
H3c14, Ccdc80, H2bc22, Il6, Rnd1, Ngf, Pierce1, Calhm2, Prss23, Smim3, Dpysl3, Trpv2, Rasa3, Ltbp2, Abhd4, Vgll3, Ddah1, Chrnb1, Sgms2, Pdk4, Crip2, Isg15, Hspa1a, 1500002K03Rik, Hspb1,
Rin2, Gm15417, Tm4sf1, Cgref1, Gbp2b, Tagln, Ly6a, Irx3, Magea9, Galnt18, Apol7a, Tnc, Nlrc3, Csprs, Mcub, Hmox1, H4c1, Ahnak2, Edn1, Acta2, Ptrh1, H4c8, Nipal1, Ccl2, Has2,
Mfap3l, Tnfrsf12a, Gja3, Hoxc13, Sacs, Csf1, Klhdc8a, Prkg2, Spp1, Timp3, Akap12, Foxc2, Ltbp1, Ptp4a3, Cep170b, Cxcr6, Sytl2, Rnf128, Hmga2, Trim30a, Polk, Vip, Ntn4, Tex15, Dok1,
Slc66a3, Cdc42ep3, Dcxr, Plau, Pdgfa, Vcl, Chst7, H4c3, Lmod1, Ccng1, Ctsd, Susd6, Procr, Ptgs2, Def6, Malat1, Pdlim5, Tead1, Sat1, Cbr2, Lyz2, Celf5, Col4a2, Cxcr4, Gng12,
Inhba, 4930429B21Rik, Ccnd1, Ccl9, Itga8, Ephx1, Frmd6, Eda2r, Colec10, Nabp1, Fbxw9, Parp3, Sorbs1, Mustn1, Adamtsl4, Col4a1, Rnd3, Nr4a1, Actg2, Slc19a2, Apol9b, Ephx2, Mfap5, Tll1, Ankrd1,
H2bc4, Epb41l4a, Dusp5, Fez1, Inf2, Plaur, Adrb2, Clcf1, E430024C06RIK, Ier3, Rin1, Fcgbp, Sdc4, Mgmt, Fosl1, Glipr2, Myc, Perp, Lgals3bp, Cd59a, Serpine1, Gtse1, Rassf6, Plin2, Dusp1,
Upp1, 2310076G05Rik, Irak2, Ccn1, Pcsk6, Pparg, Maff, Asb5, Gss, Tgfb1i1, Glipr1, Lhfpl2, Rassf5, Aox1, Orai2, Prickle2, Trav9d-3, Rhoj, Il1rl1, Ifit1, Ccn2, Neat1, Tes, Rprm, Tgtp1,
Ikbkg, Dram1, Egr1, Lgals3, Nrn1, LOC100503923, A230058F20Rik, Sync, Gask1b, Bdnf, Oas1a, Fat1, Cdkn1a, Zfhx3, Ifi47, Rab11fip5, Tgm2, Ccnd2, Fez2, Styk1, Krt7, Ifi202b, Phlda1, Cpt1c, Prl2c2,
Mctp2, Arl4c, Tbc1d2

Down-regulated or lower (247):
H2ac23 Mef2c Stard4 D030020J04Rik Haus5 Map3k1 Kcnh2 Gsr Pals2 Mmd Pdk1 Snhg26 Taf5 Dio2 Chek1 Hunk 6330563C09Rik Tcof1 BC055324 Trps1 Pkdcc Mei4 Gm1140 Esco2 AI662501
Nfib Gcat Cenpw Tle1 Nemp1 Ifrd2 Selenop Prph Flrt3 Crabp1 Olfml3 Gli1 Pfas Mex3b Gstk1 Mest Gls2 Thumpd3 Lig1 Mrps34 Gt(ROSA)26Sor Kctd12 Usp1 Hlf BC030308
Smpdl3b Podxl Rem2 BB182297 Gpr15lg Gmnn Rps6ka1 Srd5a1 Bex4 Adamts15 Rgs2 Ninl Phpt1 E230008J23Rik Thbs3 Aqp1 Arxes1 Dhfr E2f7 Nadk2 Spc24 2810019C22Rik Bcl11a Bex2 Zbtb12
AA386476 Rif1 Blm Lrrn3 Rfc5 AU020206 Stmn1 2010204K13Rik Clmp Wdr90 Slfnlnc Epha7 Suv39h2 Enpep Brwd3 Pgap2 Ung Pmp22 Pde3b Psmc3ip Hirip3 Casp2 Rcc1 Tfap4 Mis18a
Dhcr7 Wdhd1 Eln Mtm1 Slc6a15 Mlf1 Ddx25 Alkbh2 BC023969 Nhsl2 Igfbp3 Kif26a Xylb Egln3 Fndc3c1 Wif1 Paxip1 Nt5dc2 Gpr155 Gata3 Zfp184 Lmnb1 Epop Pth1r Alx3
Slc15a2 Syce2 Hmgb2 Ecrg4 Zmynd19 Ifitm1 Cenps Cxadr Mkrn3 Snord89 Nup210 Hmcn1 Cdc7 Hnrnpd D13Ertd37e Idi1 Sox8 Bend3 Mcm8 Haus6 Elavl2 Mcm5 Cdc6 B4galnt4 Miga1
Selenbp1 Dna2 AI503301 Ugt8a Rundc3b Rpa2 Polr1b Mpped2 Myb Exo1 Zik1 Tmem51 Map2k6 Fign Rec114 Psip1 Reep1 Ncapg2 Hcn1 Gins1 Kbtbd7 Tamm41 Tet1 Tenm3 Pold1 Cmss1
Rasl11b Shisa2 Fndc4 Dctpp1 Rps6ka6 Fut9 Pm20d2 Tspan13 Edn2 Serpinh1 Igfbp5 Cux2 Nrep C4b B230337E12Rik Pole Mogs Mtfp1 Lsm2 Pdxp Shmt1 Timeless Sox11 Gm13889 Alg6
Ndc1 Rnf227 Mnd1 Mcm7 Rad54l Lyar Haus4 H19 Mab21l2 E2f2 Aurkb Zfp566 Zfp711 Uhrf1 Pan2 Gm17748 2610019N06Rik Prodh Emb Igf2 Neil3 Acsl3 Rcc2 Celsr1 Peg3
Reno1 Plagl1 Wasf1 Rfc4 Mir17hg Isl1 Bmp5 Ssbp2 Sparcl1 4732423E21Rik Tafa2 Parp16 Dut Isyna1 C630043F03Rik Arhgef26 LOC100504949 Rad51ap1 Stag3 Mns1 Bbs1
